Organism: Homo sapiens
Source: Harmonizome dataset NIBR DRUG-seq U2OS MoA Box Gene Expression Profiles
Set type: drug perturbation
Association: gene-drug perturbation associations by differential expression of gene following drug perturbation
Measurement: gene expression by RNA-seq

Increased expression (52):
TMSB10 RPS18 RPS16 RPS14 MYL2 RPS27 UBA52 ELOB RPL15 RPL18 RPL18A VAPA C19orf33 COPS8 FAU GAPDH RPL37A ZNF90 WDR46 RPLP0 NAA10 NDUFA11 ATOX1 CRYAB CLTA
MMACHC MRPL36 CDC20 RPS5 RPS15 S100A2 TLCD1 SNU13 PSMD12 SSNA1 COX8A SPCS1 COX6B1 PRAF2 PAXX CRTAC1 POLR2L MRPL52 FCN1 RPLP2 PRDX1 SF3B6 ECI2 ROMO1 RPS29
ECI1 PKMYT1

Decreased expression (18):
- DHRS2 (dehydrogenase/reductase 2)
- HNRNPD (heterogeneous nuclear ribonucleoprotein D)
- CYFIP1 (cytoplasmic FMR1 interacting protein 1)
- OIP5 (Opa interacting protein 5)
- ATXN7L3B (ataxin 7 like 3B)
- CENPF (centromere protein F)
- PPM1G (protein phosphatase, Mg2+/Mn2+ dependent 1G)
- GNS (glucosamine (N-acetyl)-6-sulfatase)
- HNRNPAB (heterogeneous nuclear ribonucleoprotein A/B)
- CREB1 (cAMP responsive element binding protein 1)
- SRD5A1 (steroid 5 alpha-reductase 1)
- SFPQ (splicing factor proline and glutamine rich)
- SPPL2A (signal peptide peptidase like 2A)
- SRSF9 (serine and arginine rich splicing factor 9)
- TRO (trophinin)
- SON (SON DNA and RNA binding protein)
- DYNC1H1 (dynein cytoplasmic 1 heavy chain 1)
- STMN1 (stathmin 1)

Gene list: AA-80-XK94_0.1uM
Dose=0.1uM, 4-Hydroxy-1-methyl-3-[5-[methyl-(2,2,6,6-tetramethylpiperidin-4-yl)amino]-1,3,4-thiadiazol-2-yl]quinolin-2-one, splicing modulator targeting RNU1-4, SNRPC, RNU1-3, RNU1-2, RNU1-1 (Novartis, 136611479)
Link: https://pubchem.ncbi.nlm.nih.gov/compound/136611479
